Set: BRD-K88510285_B675700.cdx_NOMO1_6.0_h_0.04_um
Species: Homo sapiens
Database: Harmonizome dataset LINCS L1000 CMAP Signatures of Differentially Expressed Genes for Small Molecules
Set type: small molecule perturbation
Association: gene-small molecule associations by differential expression of gene following small molecule perturbation
Measurement: gene expression by L1000 assay

Increased expression (104):
1060P11.3, A2M, ABHD4, AEBP1, AHSA1, ALDH1A2, ARG2, ASNS, ASS1, ATF3, ATF4, ATP2C1, BAG3, BTG3, CBS, CD24, CHAC1, CHORDC1, CILP, CLIC4, COL11A1, COL15A1, COL1A1, COL5A1, COL5A2,
COL6A1, COL6A2, COL8A2, CPE, CXCL8, DDC, DDIT3, DDIT4, DEPP1, DIPK1A, DNAJA1, DNAJB1, DNAJB2, ECM1, EIF5, EPAS1, FBLN1, FHOD3, FN1, GAGE3, GARS1, GEM, GPNMB, GULP1, HLA-DQA1,
HMOX1, HSPA1A, HSPA2, HSPA6, HSPD1, HSPE1, HSPH1, IFRD1, IGFBP2, IGFBP5, IL1R1, IL1R2, JMJD6, KRT19, LEF1, MAGEA3, MAGEA6, MAP1LC3B, MBNL2, MFAP5, MME, MMP2, MSMO1, MXRA5, NFIL3,
NIT1, NRCAM, OSER1, P4HA2, PHGDH, PLIN2, POSTN, PSAT1, PTGDS, PTP4A1, S100P, SERPINF1, SERPINH1, SLC7A11, SLC7A5, SPARC, SPR, STAM, STC2, STXBP6, SULF1, SYBU, TARS1, TIMP3, TPM4,
TRIB3, TRIM2, VEGFA, XIST

Decreased expression (71):
PROM1, ACOT9, ERAP2, CTSS, SMAD3, TESC, PDZK1, TMT1A, SPINK2, RFC2, CBR3, DDB2, IFITM2, JADE2, LEPR, NUP85, MGLL, CCND3, GOLGA8H, CEBPA, SLC16A3, CYBA, SUCLG2, TBC1D1, KIT,
LY75, SRSF11, MACF1, BASP1, UPK1B, ACSL1, PLAC8, CA12, CST1, CTSG, ANK3, MARCKSL1, DAPK1, DLC1, ARL6IP5, CSGALNACT1, PUF60, CA2, DDX17, SORL1, ARL4A, NHERF1, EMP3, PAN2, GPM6A,
DUSP6, TCN1, EREG, ZBTB18, DDX3Y, ARHGEF2, PRKCB, TOX3, APLP2, ATP8A1, TXNIP, AHNAK, ETFB, PLEK, ZMYND8, HOXC6, SLC39A8, LAT2, GRB14, CEMIP2, COL4A3
